# SA-419090

Organism: Homo sapiens
Source: Enrichr library LINCS L1000 Chem Pert Consensus Sigs
Set type: genes differentially expressed after treatment with a drug or compound
Resource: https://maayanlab.cloud/sigcom-lincs/#/Download

Up-regulated or higher (244):
ACTA2, ACYP2, ADD3, ADGRG1, ADH1C, ADI1, AK4, AKAP12, ALOX5, ANPEP, ANXA6, AP1S1, AREG, ARL3, ARPC5, ATP5IF1, AUTS2, BASP1, BCHE, BOLA1, C1QBP, CA2, CACNA1D, CALD1, CAND1,
CAV1, CAV2, CCL19, CCL2, CCNA2, CCNB2, CCND2, CCNO, CD27, CD44, CD52, CDC20, CDC42, CDH1, CDS1, CHODL, CITED2, CLDN7, CNPY2, COL10A1, COMMD10, CXCL10, CXCL12, CXCL13, CXCL9,
CYC1, CYCS, CYP2E1, CYP4B1, CYP4F3, CYTL1, DCK, DERL1, DHDDS, DHRS2, DNAJC9, DUSP2, DUT, EIF3J, ELOVL2, ELP5, EMC8, ENY2, EPCAM, ESM1, ESRP1, EXOSC8, F12, F7, FAM149A,
FAM216A, FBN2, FBXL5, FBXO11, FHIT, FPGS, FXYD5, GABRE, GANAB, GBP1, GGH, GINS1, GINS2, GJA1, GLIPR1, GNAS, GRB14, GREB1, GREM1, GTF2H5, GYG1, GYPC, HAT1, HDGFL3, HIRA,
HLA-DMB, HLA-DPA1, HLA-DPB1, HLA-DQA1, HLA-DRA, HMGB2, HMGB3, HMGN1, HMMR, HNRNPF, HSD17B6, HSPA4, ICAM1, IFITM3, INHBA, IPO5, ITGA4, ITGA5, ITGA6, ITIH3, ITM2C, IVNS1ABP, KLHL23, KLK2, KLK3,
LIG1, LSM7, LY6G6D, LYPLA1, MAOA, MBD2, MECOM, MEIS2, MME, MMP12, MMP9, MNAT1, MOCS2, MPC2, MPDU1, MPO, MPZL2, MRPL12, MRPL15, MRPL17, MRPL23, MRPS12, MRPS16, MRPS28, MRPS7,
MSMB, MTDH, MTREX, NAP1L1, NDUFA7, NDUFS4, NEBL, NEK3, NETO2, NFKB2, NMD3, NME4, NOX4, NPR3, NPY1R, NR2F1, NR2F2, NREP, NRIP3, NUDT15, NUP85, NUSAP1, ORC2, PAN2, PCCA,
PCLAF, PCNA, PCP4, PDAP1, PLSCR3, POLR2K, POSTN, POU4F1, PRC1, PRMT1, PRSS8, PRUNE1, PTGER3, PTGES3, PTTG1, RAD23B, RAG1, RARRES2, REEP5, RFC5, RGS1, RIDA, RMND1, RNF139, RNF167,
RNH1, RPS4Y1, RUBCNL, S100A13, SCD5, SEC14L2, SELENOT, SERPINE1, SGK1, SHC1, SLC15A2, SLC27A5, SLC35A5, SLC37A4, SLC4A4, SNRPD1, SNRPE, SOX11, SPARC, SPTSSA, SRSF1, SRSF7, TARBP2, TFDP1, TFPI2,
THBS1, TIMM13, TMEM230, TMPO, TMPRSS4, TRH, TRIM2, TRMT112, TSEN2, TSPAN5, TSPYL5, TYMS, UBE2S, UQCRB, WSB2, WWOX, ZBTB18, ZNF692, ZYX

Down-regulated or lower (244):
STX3 PDGFRA HPSE MYRF P3H2 CD9 SLC7A11 CXCL6 SELENOP GPM6B FBLN1 MAN2A1 MAP3K3 CDC25B TXNDC9 GLO1 DMTF1 ARL4A NCAM1 L1CAM KLK11 MX1 MAP1A MMP7 RRAGC
RGS2 CALML5 DDIT4 MXRA5 CALCA FAM117A LYPD3 KIF13B PCOLCE SERPINB1 IGFBP6 NDRG1 BICC1 TFAP2C MAFB ALDH2 PI3 PCSK1N CREG1 CHEK1 ASAH1 RBM47 CLDN10 NBPF10 SCGB2A1
USP9X KLF13 GDF15 RNF24 CLTB NUP210 AKR1C3 ASCL1 OASL SOX9 KRT1 EPHA3 TENT5A RUNX1 SLIT1 DSG1 LAPTM4B MMD CRISPLD2 GCNT3 BMP2 AKR1C1 PTPN7 KAZN SLC16A6
TWIST1 CRCT1 TUBB2B SIK1 CXCL5 ZNF586 LDOC1 TMEM45A SOSTDC1 TGM3 SLCO4A1 TGFBR3 PRR5 LY6D IKZF1 RNMT XAF1 GSTM3 MUC5B IL1R1 STAT3 TNFAIP2 CXCL14 OGT TACC1
HDAC9 ADGRG6 TUBB2A GPRC5B WFDC1 APOD S100A9 PLTP FASTKD5 HMGCS1 VPS72 DMBT1 RAB11FIP1 ADAMTS1 ZNF91 CHAC1 ANKRD11 IFI6 TNFSF10 SPINK5 RND3 MGLL CRYAB DDIT3 PF4
DCN QPRT NPC1L1 HMOX1 HERC5 UBE4A JUND CIDEC ATF3 ITGA8 PMP22 CHST15 COL6A2 ANGPTL2 ST3GAL1 CFD CGA TRIM29 PLS3 SCGB1D2 CHI3L1 ASAP3 LIF HAL CXCL8
CDSN LCN2 CCL20 LCK CLU CLEC2B NQO2 RRAGD TM4SF1 VNN1 SCGB2A2 DLX5 ADCY9 SEMA4D GPX3 PNMA2 HYOU1 GULP1 KRT2 REC8 KLK13 NTRK2 KCTD5 TRIB2 NXN
GEM PPL AKR1B1 IFIT3 PELI1 VAMP8 F13A1 TCN1 KLK10 ALAS1 LPIN1 UBR4 ANKRD12 ADARB1 SPINK2 IFI44L MX2 CLEC3B ARHGEF3 EIF1 PTN IL32 PDGFD MFHAS1 MTCL1
NFATC3 MAN1C1 ID4 BPIFA1 AGR2 KIF3B FOXO4 PHACTR4 RAB9A SOWAHC MPZL1 ZIC1 KPNA6 SLA CD84 IFI27 CDA PDZK1IP1 TFF2 HSPB8 ENAH C3 ZKSCAN1 TNFRSF1A IMPA2
SLPI SRPX TIMM22 TXNIP DHCR24 FRY BRD4 PDGFRL MBP AQP1 FCGR3B CTSA AKR1C2 LAMP5 PLEKHF1 IL18 COPG1 CD163 DEFB1
